Silenced gene: AP5M1
Species: Homo sapiens
Database: CM4AI KOLF21J CRISPRi Gene Perturbation Atlas, Harmonizome

Up-regulated genes (233):
ABCB1, ABRA, ACSM1, ACTG2, ADAMTS16, ADH4, ALB, ALDH3B1, ALDH8A1, ALOX15B, AMDHD1, AMOTL2, ANKRD17, ANTXRL, AQP6, ARHGAP36, ARL4A, ASAH2, ASCL2, ASL, ATG101, ATM, ATP6V0B, AXIN2, BCL2L15,
BET1, BGN, BIVM, C11orf91, C22orf42, C9orf152, CAMK2A, CARD19, CARD6, CBFA2T3, CCDC27, CCNB1IP1, CCR3, CD200R1L, CD300H, CD96, CDC42EP5, CDCP2, CDK18, CDKN2A, CENPL, CENPVL3, CEP15, CEP57, CFAP276,
CHAD, CHADL, CHD6, CHP2, CIBAR2, CKM, CLDN9, CLEC19A, CMTM5, CNTN2, CORO2B, CREB3L3, CTAGE9, CYGB, CYP4A22, DACT3, DAZAP2, DDX4, DDX53, DRC1, DYTN, E2F6, EDN1, ENG, ERFE,
ERFL, ERICH6, F2, FABP1, FAM181B, FAM186A, FAM209B, FAM90A1, FMC1, FPGT, FSHR, GAB3, GABRR2, GCDH, GFY, GGCT, GH1, GIP, GJB6, GMFG, GPR12, GRAMD1C, GRIN3A, GRM2, GSTT4,
GZMM, H3C14, HES3, HIGD1C, HSPB7, IFIT1, IL4I1, INPP4B, ISLR2, ITGB4, KIF13B, KISS1R, KLK14, LIPJ, LONRF3, LRRC43, LRRC73, LRRK2, LY6L, MBTPS1, MESP2, MICALL2, MKKS, MLN, MMD2,
MPP4, MPZL2, MYOCOS, NACA2, NDUFB9, NEUROD2, NIBAN3, NOD2, NTMT2, NUDT18, OPTC, OR2L2, OTUD7A, OTX1, OVCH1, OXCT2, OXER1, OXGR1, P2RY13, PCDHGB3, PDF, PDHB, PDILT, PGM1, PHAF1,
PHOSPHO2, PHPT1, PIP, PIRT, PLCZ1, PLIN1, PLVAP, PNLDC1, PNMA6F, POLM, POU5F1, PRAMEF12, PRDM13, PRRC1, PSME1, PTGDS, PTGS2, PTP4A3, PVALB, RALGAPA2, RLBP1, RNF5, RPA4, RPS16, RTBDN,
RTN4RL1, RXRA, SAMD5, SDSL, SGPP2, SH2D4B, SIX1, SLC22A14, SLC22A25, SLC23A1, SLC51B, SLC52A1, SLC9C2, SLFN5, SLX1A, SMIM31, SMIM47, SPACA5, SPAG6, SPICE1, SPINK4, SPINT4, SPMIP1, SPMIP3, SPRR2A,
SSH2, ST6GAL2, STMN4, SYT15, SYTL4, TAF7L, TAFA1, TAL2, TFAP4, TG, THEM5, THTPA, TICAM1, TLDC2, TMEM102, TMEM132D, TMEM171, TMEM190, TMPRSS11D, TMPRSS15, TNFRSF14, TRPV5, TSPAN1, TUBA3D, UGT1A8,
WNT16, XKRX, ZGLP1, ZIC1, ZNF324B, ZNF624, ZNF705A, ZNF804A
